# Digoxin Splice Stem Mesenchymal GSE99944 1

Organism: Homo sapiens
Source: Enrichr library RNAseq Automatic GEO Signatures Human
Set type: genes differentially expressed between conditions of a GEO RNA-seq study

Up-regulated or higher (250):
CFL2 FMN2 LMO7 ANXA3 AC008522.1 TLE4 GFRA1 DKK3 ABHD17C DAPK1 GEM SGIP1 FAM24B RCAN1 C1orf21 PCDH7 COBLL1 IRS2 MPDU1 GLRB LPAR1 ATP1B1 TMEM47 ADRB2 NUAK1
C2CD3 ENPP2 DDIT4L RAB27B MKX DNAJB4 LBH EFEMP1 USP53 CABLES1 PDE1C C1GALT1C1 SAMD4A RASSF8 HERC4 AASS TM4SF1 SYNE1 ENAH LAYN KSR2 TMEM100 SORT1 CLMN MAP3K1
RNF145 PKP4 SLC19A2 LRATD2 FGF2 MAB21L2 INPP5A RNF144B FOXRED2 ANKRD28 LIN7A PDXP ID4 RGS2 FRMD5 CTSC SGK1 PM20D2 KRT33B MBNL2 PEA15 ATP13A3 MFAP4 SCN9A RTL3
COL11A1 IVNS1ABP ADAMTS1 ENTPD5 GNA14 EVA1A CAMK2D CELF2 RBM24 GSDME APOOL MEST ADI1 NPPB SKP2 EPHA5 MAMDC2 CAV1 STAT3 SLC4A7 GALNT5 ARMCX6 COL12A1 PAPPA FBN2
GRPR STOM CNNM1 CNN1 SLC36A4 EPG5 ST7 KIRREL3 SUN1 PHTF2 BTD SLIT2 COL3A1 LGR5 PLPP1 ADAMTS12 MBNL1 CORO1C TLL1 DPP4 C12orf75 EPHA4 CDC20 ADGRG6 H1-0
NPR3 BIRC5 ITFG1 SLC39A10 GJA1 ITGA6 HRH1 MME LRRN1 MAP2K1 ADAMTS5 C1GALT1 MPP7 NIPAL3 DKK1 SERPINB7 ARSJ GNGT2 ST6GALNAC5 ATP6V1B2 LAPTM4B HRH2 LRRK1 CNN3 OTUD6B
TPP1 PRSS12 CKS1B NETO2 ABL2 GGH TMEFF2 KITLG CCDC80 TMSB4X GALNT15 ANLN CALB1 STXBP6 ARHGAP20 VOPP1 UCP2 ATP1B3 SLC25A4 MATN2 OSBPL3 SEMA3E CRIM1 TGFBR1 PKD2
PPME1 NEDD4 AP1S3 STAC LRRC2 RGS7 OSTM1 AP1S2 MPP4 NRXN3 EFHD1 FRAS1 RGMB FAM107B HHLA1 SLC44A3-AS1 SLC4A4 NAV3 KRT80 GABRP APLN DPYD SCML2 COL8A1 AMIGO2
FST MET SRGN TMEM158 TBC1D4 MYOZ2 FZD7 GPRC5A PTPRM AK5 GALNT7 CD55 NOG BDNF PPIF FSTL1 TSLIG3A LYPD1 DUSP14 SCGB3A2 MID1 BMPER SGCD THSD4 MYCT1
PRPS1 PGRMC1 SNAPC1 BAG2 CD70 CRY1 CASK TBC1D22B PFDN5 PTPRQ GREM1 SULF1 ARSB GNAI1 NRP2 GPR176 SSPN NAAA SMAD6 ADM CCBE1 DDB2 SH2D5 CAV2 RND3

Down-regulated or lower (250):
ABAT, ABCA1, ACTBL2, ADAMTS16, ADGRL4, AFAP1L2, AFF3, AHNAK2, AHR, AKAP12, ALDH1L2, ALDH2, AMOTL1, ANKLE2, ANKRD1, ANKRD33B, ANPEP, APOL6, ARHGAP31, ARHGEF2, ARHGEF25, ARRDC3, ATP2B4, B4GALNT1, BAALC,
BHLHE40, CA12, CARMIL1, CBS, CCL2, CD93, CDH11, CDH6, CDKN2B, CLDN1, CLMP, CMAHP, COL4A5, COL5A3, COL6A3, CPEB1, CPQ, CTSS, CXCL12, CYTH4, DCBLD1, DCBLD2, DDIT4, DDX60, DHRS9,
DOCK10, DRP2, DSG2, DSP, DUSP5, ECHDC2, EDN1, EDNRA, EFNB2, EGR1, EHBP1L1, EIF2S3, ELFN2, ELN, ERRFI1, F2RL1, FAP, FMNL3, FN1, FOXC2, GABBR1, GABRB1, GALNT6, GARS1, GDAP1,
GFPT2, GLIPR2, GNG2, GOLGA8N, GPR183, GPRIN1, HAPLN1, HBEGF, HES1, HEYL, HHIP, HMCN1, HMOX1, HOMER2, HSP90AA1, HSPA8, ICAM1, IGF1R, IGFBP4, IL1R1, IL27RA, IL2RB, IL32, IL6, INSIG1,
INTS3, IRF1, IRF2BP2, ITGA2, ITGB3, ITPR3, ITPRID2, JAG1, JCAD, KCNK6, KIAA1549L, KIAA1755, KLF10, KLF6, KLHL4, KREMEN1, KRT3, KY, LAMA4, LAMC2, LAPTM5, LCP1, LDLR, LGALS3, LIF,
LIPG, LRIG3, LRRC32, LTBP1, LTBP2, LUZP1, MALL, MEIS2, MLPH, MMP9, MYLK, MYO10, MYO1D, NABP1, NES, NFATC2, NMI, NMNAT2, NOTCH3, NOVA2, NREP, OAS3, OLFML2A, OLFML2B, OPCML,
OTUB2, PABPC1L, PAG1, PANX1, PARP14, PCDH1, PCDHGC5, PCK2, PCNX2, PDCD4, PDE3A, PGBD5, PIK3IP1, PLA2R1, PLEKHG4B, PLIN2, PLXNA4, PODXL, PRICKLE2, PTHLH, PTK2B, PTN, PTPRB, PTPRE, PTX3,
RAB31, RAB7B, RASD2, RBP1, RFTN1, RGS4, RHOB, RIPK4, RNF207, ROR1, ROS1, RP11-456N14.6, RUNX3, S1PR3, SAMD9, SAMD9L, SARS1, SAT1, SCG5, SCUBE3, SEC14L2, SEMA7A, SERPINA1, SERPINA9, SERPINB2,
SH2B3, SH3KBP1, SHFL, SHISA2, SHISAL1, SLC7A11, SLCO2A1, SMAD3, SMAD7, SNAI1, SORBS2, SORCS2, SPATS2, SPOCK1, SRD5A1, STK32B, STRA6, SVIL, SYNJ2, TCF7, TFPI2, TGFBI, TGM2, TIE1, TIMP3,
TLE3, TMEM132D, TMEM154, TNFAIP2, TNFRSF9, TNIK, TOMM34, TRAC, TRAF1, TRIB3, TRIM55, TRPV2, TSPAN15, TSPYL2, TTC28, UBD, UNC13A, VCAM1, VEGFA, VSTM4, WARS1, WDR31, WNT5A, YPEL2, ZNF608

Study: GSE99944
